# AA-44-BX20_0.1uM

Organism: Homo sapiens
Source: Harmonizome dataset NIBR DRUG-seq U2OS MoA Box Gene Expression Profiles
Set type: drug perturbation
Association: gene-drug perturbation associations by differential expression of gene following drug perturbation
Measurement: gene expression by RNA-seq

Dose=0.1uM, 1-[2-[4-[[5-(4-Methoxyphenyl)pyrimidin-2-yl]amino]phenyl]ethyl]piperidine-4-carboxylic acid (Novartis, 16129187)

Increased expression (52):
TIMM8B, NUDC, APRT, RPLP1, VAPA, CDC20, NDUFA11, MYL6, YBX1, MYL2, FKBP1A, COX8A, PPDPF, RPL37A, NDUFA9, RPL28, DENND5A, RPL36A-HNRNPH2, EIF5AL1, DAD1, RPLP2, C19orf33, RANBP1, RUVBL2, RPS5,
GPS2, TRMT11, COX6B1, PRAF2, ZNFX1, SRP14, S100A2, AP1S1, LSM7, MRPL37, MT1X, TRAP1, NUCB2, ACTN4, NDUFB10, FAU, ROMO1, MVP, ACAP1, RPL35A, RPS18, PLRG1, SF3B6, RPS27, ATOX1,
LGALSL, ETV7

Decreased expression (79):
DNAAF5, UBE2F, DHRS2, PDCD6IP, OGDH, MAGEA4, MAD2L1BP, DLST, DNAJC5, NDUFAB1, THBS1, PRPF40A, GNPNAT1, CTNNBIP1, MCL1, BLOC1S2, ARFGEF2, SRPX, CLU, TSPAN3, ACTG1, KRABD4, SLC66A2, SEC14L2, CCN2,
PARP6, ASCC2, TSPAN6, POLR1B, DAZAP2, HNRNPAB, SYNGR3, DPAGT1, SMC5, EHBP1, TOMM20, AFG3L2, IDH3B, PDSS1, TARDBP, TLCD5, FAM32A, SFTPA2, HLA-B, CLPTM1L, BTN3A3, TMEM138, LAMC2, ATG3, USP33,
TMEM225B, RPL4, SYAP1, COPS7A, SBF1, TRIM14, SF3A1, ECHDC1, HLA-C, PJA1, SMARCD1, STAT1, PHGDH, MCAM, MRFAP1, ANO6, ZMPSTE24, HNRNPD, ZCCHC3, MUL1, DERL1, TRAPPC10, SEC22A, CD2BP2, MDFIC,
AKR1B1, BCAP31, SAMD4B, HNRNPH2

Link: https://pubchem.ncbi.nlm.nih.gov/compound/16129187
